Set: CPC006 SW620 6H-dorsomorphin dihydrochloride-10.0
Species: Homo sapiens
Database: Enrichr library LINCS L1000 Chem Pert
Set type: genes differentially expressed after treatment with a drug or compound
Resource: https://clue.io/

Up-regulated or higher (71):
AASS, ABCA5, ACLY, ADAMTS7, ADCY2, ADH5, ANKRD36BP2, ANXA11, AP2S1, ASRGL1, ATF4, ATP2B1, ATP6V0A1, B4GALT4, BATF, BBS4, BCAS3, BCL10, BCR, C6orf62, CACYBP, CBFA2T2, CCL25, CDH3, CEP76,
CEP97, CLPX, CTSZ, DAP, DDIT4, DNAJB12, DPT, DSG2, DUT, EI24, ELAC2, EP400, EPS8L2, GABRA3, GPR65, H2BC4, HNRNPA3, HNRNPD, HUS1, INF2, ING1, ITCH, ITGA4, ITGB4, KCND3,
KCNMA1, LEPR, MVB12B, NAXD, NR0B2, OGT, PATJ, PGAM1, PLCE1, PRKCI, PTPN22, PTPRC, PTPRJ, SLC25A46, SNCA, TAF4, TALDO1, TANC2, UBE2C, ZKSCAN5, ZNF329

Down-regulated or lower (59):
- ACSBG1 (acyl-CoA synthetase bubblegum family member 1)
- AGFG1 (ArfGAP with FG repeats 1)
- AGL (amylo-alpha-1,6-glucosidase and 4-alpha-glucanotransferase)
- ALAD (aminolevulinate dehydratase)
- ATRX (ATRX chromatin remodeler)
- B4GALT7 (beta-1,4-galactosyltransferase 7)
- BEND5 (BEN domain containing 5)
- BIRC3 (baculoviral IAP repeat containing 3)
- BMP8A (bone morphogenetic protein 8a)
- CALM1 (calmodulin 1)
- CD24 (CD24 molecule)
- CD40 (CD40 molecule)
- CD82 (CD82 molecule)
- CDK17 (cyclin dependent kinase 17)
- CHRD (chordin)
- CNOT8 (CCR4-NOT transcription complex subunit 8)
- CTTN (cortactin)
- DLGAP1 (DLG associated protein 1)
- DPY19L2P2 (DPY19L2 pseudogene 2)
- EIF2B3 (eukaryotic translation initiation factor 2B subunit gamma)
- EPS8 (EGFR pathway substrate 8, signaling adaptor)
- HNRNPH2 (heterogeneous nuclear ribonucleoprotein H2)
- IDS (iduronate 2-sulfatase)
- IGFBP1 (insulin like growth factor binding protein 1)
- IGFBP2 (insulin like growth factor binding protein 2)
- IL1B (interleukin 1 beta)
- ITGB3 (integrin subunit beta 3)
- KAZN (kazrin, periplakin interacting protein)
- MELK (maternal embryonic leucine zipper kinase)
- MTCL1 (microtubule crosslinking factor 1)
- NOP14-AS1 (NOP14 antisense RNA 1)
- NPBWR2 (neuropeptides B and W receptor 2)
- NPEPL1 (aminopeptidase like 1)
- NPY (neuropeptide Y)
- NR2F6 (nuclear receptor subfamily 2 group F member 6)
- PCLAF (PCNA clamp associated factor)
- PKLR (pyruvate kinase L/R)
- PMP22 (peripheral myelin protein 22)
- PNLIPRP2 (pancreatic lipase related protein 2 (gene/pseudogene))
- PRRC2C (proline rich coiled-coil 2C)
- PXN (paxillin)
- RAB4A (RAB4A, member RAS oncogene family)
- RARB (retinoic acid receptor beta)
- REEP4 (receptor accessory protein 4)
- RPA1 (replication protein A1)
- RREB1 (ras responsive element binding protein 1)
- SERPINB13 (serpin family B member 13)
- SOX11 (SRY-box transcription factor 11)
- ST3GAL6 (ST3 beta-galactoside alpha-2,3-sialyltransferase 6)
- TARBP1 (tRNA guanosine 2 -O-methyltransferase TARBP1)
- TRIB3 (tribbles pseudokinase 3)
- ZNF443 (zinc finger protein 443)
- ZNF783 (zinc finger protein 783)
- ZNF787 (zinc finger protein 787)
- ZNF79 (zinc finger protein 79)
- ZNHIT2 (zinc finger HIT-type containing 2)
- ZNHIT3 (zinc finger HIT-type containing 3)
- ZNHIT6 (zinc finger HIT-type containing 6)
- ZSCAN12 (zinc finger and SCAN domain containing 12)
